Gene set: BRD-K53561341_KIN001-220_MCF7_24_h_1.11_um
Species: Homo sapiens
Database: Harmonizome dataset LINCS L1000 CMAP Signatures of Differentially Expressed Genes for Small Molecules
Set type: small molecule perturbation
Association: gene-small molecule associations by differential expression of gene following small molecule perturbation
Measurement: gene expression by L1000 assay

Increased expression (47):
- 1060P11.3
- ABCC3 (ATP binding cassette subfamily C member 3)
- CAV1 (caveolin 1)
- CCN1 (cellular communication network factor 1)
- CDKN1A (cyclin dependent kinase inhibitor 1A)
- CHST15 (carbohydrate sulfotransferase 15)
- CPM (carboxypeptidase M)
- CTSZ (cathepsin Z)
- CXCL13 (C-X-C motif chemokine ligand 13)
- DDIT4 (DNA damage inducible transcript 4)
- DIPK1A (divergent protein kinase domain 1A)
- DKK3 (dickkopf Wnt signaling pathway inhibitor 3)
- EPAS1 (endothelial PAS domain protein 1)
- FAS (Fas cell surface death receptor)
- FHL1 (four and a half LIM domains 1)
- FLRT2 (fibronectin leucine rich transmembrane protein 2)
- FOSL1 (FOS like 1, AP-1 transcription factor subunit)
- G0S2 (G0/G1 switch 2)
- GAGE3
- H2AC6 (H2A clustered histone 6)
- H2BC21 (H2B clustered histone 21)
- ID2 (inhibitor of DNA binding 2)
- IGHM (immunoglobulin heavy constant mu)
- KCTD5 (potassium channel tetramerization domain containing 5)
- MBNL2 (muscleblind like splicing regulator 2)
- MVP (major vault protein)
- OLFM4 (olfactomedin 4)
- PALLD (palladin, cytoskeletal associated protein)
- PAPSS2 (3'-phosphoadenosine 5'-phosphosulfate synthase 2)
- PHF20 (PHD finger protein 20)
- PHLDA2 (pleckstrin homology like domain family A member 2)
- PRKCZ (protein kinase C zeta)
- REG1A (regenerating family member 1 alpha)
- RRAS2 (RAS related 2)
- SERTAD2 (SERTA domain containing 2)
- SOX9 (SRY-box transcription factor 9)
- STXBP1 (syntaxin binding protein 1)
- TNFRSF12A (TNF receptor superfamily member 12A)
- TP53I3 (tumor protein p53 inducible protein 3)
- TRIM2 (tripartite motif containing 2)
- TXNIP (thioredoxin interacting protein)
- UBB (ubiquitin B)
- XIST (X inactive specific transcript)
- YBX3 (Y-box binding protein 3)
- YWHAZ (tyrosine 3-monooxygenase/tryptophan 5-monooxygenase activation protein zeta)
- ZBTB18 (zinc finger and BTB domain containing 18)
- ZMAT3 (zinc finger matrin-type 3)

Decreased expression (45):
- CHEK2 (checkpoint kinase 2)
- PAH (phenylalanine hydroxylase)
- FGB (fibrinogen beta chain)
- NREP (neuronal regeneration related protein)
- FMOD (fibromodulin)
- GPC3 (glypican 3)
- HPGD (15-hydroxyprostaglandin dehydrogenase)
- RFC5 (replication factor C subunit 5)
- PITX1 (paired like homeodomain 1)
- PLAT (plasminogen activator, tissue type)
- AZGP1 (alpha-2-glycoprotein 1, zinc-binding)
- TNFAIP6 (TNF alpha induced protein 6)
- CCNF (cyclin F)
- PDGFRL (platelet derived growth factor receptor like)
- S100A6 (S100 calcium binding protein A6)
- POLE2 (DNA polymerase epsilon 2, accessory subunit)
- BDH1 (3-hydroxybutyrate dehydrogenase 1)
- CD74 (CD74 molecule)
- PDE4B (phosphodiesterase 4B)
- UGT2B28 (UDP glucuronosyltransferase family 2 member B28)
- IGFBP4 (insulin like growth factor binding protein 4)
- GATM (glycine amidinotransferase)
- COPS7A (COP9 signalosome subunit 7A)
- KRT7 (keratin 7)
- BCHE (butyrylcholinesterase)
- IGF2BP3 (insulin like growth factor 2 mRNA binding protein 3)
- PON3 (paraoxonase 3)
- GINS1 (GINS complex subunit 1)
- H4C3 (H4 clustered histone 3)
- FGA (fibrinogen alpha chain)
- FGG (fibrinogen gamma chain)
- LXN (latexin)
- CDKN2C (cyclin dependent kinase inhibitor 2C)
- UBE2C (ubiquitin conjugating enzyme E2 C)
- SPINK1 (serine peptidase inhibitor Kazal type 1)
- CDK1 (cyclin dependent kinase 1)
- TNFSF10 (TNF superfamily member 10)
- PLK1 (polo like kinase 1)
- KRT19 (keratin 19)
- TOP2A (DNA topoisomerase II alpha)
- C3 (complement C3)
- NIBAN1 (niban apoptosis regulator 1)
- ALDOA (aldolase, fructose-bisphosphate A)
- FGFR2 (fibroblast growth factor receptor 2)
- POSTN (periostin)
